Organism: Homo sapiens
Source: Enrichr library LINCS L1000 Chem Pert
Set type: genes differentially expressed after treatment with a drug or compound
Resource: https://clue.io/

Up-regulated or higher (106):
- AASS (aminoadipate-semialdehyde synthase)
- ACRV1 (acrosomal vesicle protein 1)
- ADAMTS8 (ADAM metallopeptidase with thrombospondin type 1 motif 8)
- ADRA1A (adrenoceptor alpha 1A)
- AK2 (adenylate kinase 2)
- AKAP8L (A-kinase anchoring protein 8 like)
- AKAP9 (A-kinase anchoring protein 9)
- ARHGAP22 (Rho GTPase activating protein 22)
- ARHGAP28 (Rho GTPase activating protein 28)
- ARHGAP33 (Rho GTPase activating protein 33)
- ARHGAP35 (Rho GTPase activating protein 35)
- ARSD (arylsulfatase D)
- ASMTL (acetylserotonin O-methyltransferase like)
- ATF2 (activating transcription factor 2)
- ATRAID (all-trans retinoic acid induced differentiation factor)
- BCL11B (BCL11 transcription factor B)
- BCR (BCR activator of RhoGEF and GTPase)
- BMP3 (bone morphogenetic protein 3)
- BRF2 (BRF2 general transcription factor IIIB subunit)
- BUB1 (BUB1 mitotic checkpoint serine/threonine kinase)
- C11orf71 (chromosome 11 open reading frame 71)
- CAPRIN1 (cell cycle associated protein 1)
- CAPZA2 (capping actin protein of muscle Z-line subunit alpha 2)
- CCDC6 (coiled-coil domain containing 6)
- CD4 (CD4 molecule)
- CDC42EP1 (CDC42 effector protein 1)
- CDH10 (cadherin 10)
- CEP85 (centrosomal protein 85)
- CEP97 (centrosomal protein 97)
- CETN1 (centrin 1)
- CLCNKB (chloride voltage-gated channel Kb)
- CLEC16A (C-type lectin domain containing 16A)
- COLGALT2 (collagen beta(1-O)galactosyltransferase 2)
- CRAT (carnitine O-acetyltransferase)
- CXCL3 (C-X-C motif chemokine ligand 3)
- CYP4A11 (cytochrome P450 family 4 subfamily A member 11)
- DCAF11 (DDB1 and CUL4 associated factor 11)
- DCAF8 (DDB1 and CUL4 associated factor 8)
- DGCR6L (DiGeorge syndrome critical region gene 6 like)
- DICER1 (dicer 1, ribonuclease III)
- DPYSL4 (dihydropyrimidinase like 4)
- DTNA (dystrobrevin alpha)
- EN1 (engrailed homeobox 1)
- EPB41L1 (erythrocyte membrane protein band 4.1 like 1)
- ESR1 (estrogen receptor 1)
- FGA (fibrinogen alpha chain)
- FKBP1A (FKBP prolyl isomerase 1A)
- FOXC2 (forkhead box C2)
- FOXF1 (forkhead box F1)
- GATA1 (GATA binding protein 1)
- GNL3L (G protein nucleolar 3 like)
- GPC4 (glypican 4)
- GPD2 (glycerol-3-phosphate dehydrogenase 2)
- GPR22 (G protein-coupled receptor 22)
- GREM1 (gremlin 1, DAN family BMP antagonist)
- HAVCR1 (hepatitis A virus cellular receptor 1)
- HEMK1 (HemK methyltransferase 1, mitochondrial release factors N(5)-glutamine)
- HOXB8 (homeobox B8)
- HSP90B1 (heat shock protein 90 beta family member 1)
- HTR3A (5-hydroxytryptamine receptor 3A)
- IDH3A (isocitrate dehydrogenase (NAD(+)) 3 catalytic subunit alpha)
- IFRD1 (interferon related developmental regulator 1)
- IL16 (interleukin 16)
- ISL1 (ISL LIM homeobox 1)
- ITGB3BP (integrin subunit beta 3 binding protein)
- ITGBL1 (integrin subunit beta like 1)
- ITSN1 (intersectin 1)
- KCTD20 (potassium channel tetramerization domain containing 20)
- KDM5B (lysine demethylase 5B)
- KIF18B (kinesin family member 18B)
- LSM14A (LSM14A mRNA processing body assembly factor)
- MACROH2A2 (macroH2A.2 histone)
- MAPRE3 (microtubule associated protein RP/EB family member 3)
- MELK (maternal embryonic leucine zipper kinase)
- METTL4 (methyltransferase 4, N6-adenosine)
- MYCBP (MYC binding protein)
- NABP1 (nucleic acid binding protein 1)
- NALF2 (NALCN channel auxiliary factor 2)
- NFIB (nuclear factor I B)
- NPEPL1 (aminopeptidase like 1)
- NPM1 (nucleophosmin 1)
- NPM3 (nucleophosmin/nucleoplasmin 3)
- NRBP1 (nuclear receptor binding protein 1)
- NRF1 (nuclear respiratory factor 1)
- NRL (neural retina leucine zipper)
- NTRK2 (neurotrophic receptor tyrosine kinase 2)
- OR2S2 (olfactory receptor family 2 subfamily S member 2)
- OSGIN1 (oxidative stress induced growth inhibitor 1)
- P2RY14 (purinergic receptor P2Y14)
- PDE4DIP (phosphodiesterase 4D interacting protein)
- PRCP (prolylcarboxypeptidase)
- PRKAR1A (protein kinase cAMP-dependent type I regulatory subunit alpha)
- PRKCI (protein kinase C iota)
- PTK2B (protein tyrosine kinase 2 beta)
- RBCK1 (RANBP2-type and C3HC4-type zinc finger containing 1)
- RERE (arginine-glutamic acid dipeptide repeats)
- RPA3 (replication protein A3)
- RPAP1 (RNA polymerase II associated protein 1)
- SYNE2 (spectrin repeat containing nuclear envelope protein 2)
- TBC1D9 (TBC1 domain family member 9)
- TCP11L1 (t-complex 11 like 1)
- TDRD3 (tudor domain containing 3)
- TM6SF1 (transmembrane 6 superfamily member 1)
- TNFRSF11B (TNF receptor superfamily member 11b)
- TPI1 (triosephosphate isomerase 1)
- UCP3 (uncoupling protein 3)

Down-regulated or lower (195):
COG7, SRC, FBXO11, PCNX4, SLC25A16, EML3, SEC61A2, FADS3, PGRMC1, CASP10, ESRRA, AQP4, IL17RC, ZMYM2, TBP, DDO, CXXC1, ACSL5, EVPL, OXCT1, HNF4A, ADD3, CLU, GMFB, SCAND1,
MPC1, NGRN, CALM1, DIAPH1, BAD, CAPN6, CD14, L1CAM, TMEM259, ERMP1, CASP7, GMDS, P2RY13, ZNF83, SLC25A46, AJAP1, HLA-DRA, RETREG2, NUP210, ASIC1, CEACAM21, RAI14, PRMT2IP, IGFBP1, KCNK1,
GPER1, ZSCAN2, THAP11, ETHE1, FBN1, FRS2, ASGR2, FNTB, TPD52L2, EEF1D, ELP4, HLA-DMA, GSTM1, CACYBP, SPTAN1, CYP1A1, GRIA3, ESRRB, PIK3R3, CNTLN, EMC9, CORO1A, FAM117A, YRDC, TLE1,
FERMT2, BRD3, TMEM230, NOL3, ALDH1B1, ENPP1, ID2, SENP6, ZSCAN18, FGFR1, CNGB1, CR2, KNL1, SEC22B, CNOT6, FEN1, CIB2, CNPY2, ZSCAN5A, RPL39L, GYS1, ATP2B3, ACTL7B, MOG, DNAJC22,
ART3, ADAMTS6, DOCK2, SCP2, CMA1, DDX5, PSME1, FAM50A, CDC14B, CSTF1, CCL18, DDR1, CSPG5, CTNND1, LINC00574, CDKN1A, ZNF821, CDC42, CDHR1, CAPN2, NAXD, CLDN4, EAF2, KARS1, LAMP5,
ABCA6, CROCC, TIMP2, DKFZP547G183, LINC01565, FN3K, CHCHD7, ILRUN, SDHAF3, E2F1, CNOT4, PSMD2, CETN3, EMP1, EXOC7, PIK3C2B, GRB10, CPNE1, HMBS, CAMKK2, CPNE3, ETS2, CCDC40, CDY1, ARHGEF12,
EIF1, CBFB, PLCB3, KYAT3, YJU2, FADS2, MAPKAPK2, CDK14, CYB561D2, APBA2, GRB14, ACSL3, ABCF1, CDK2, SLC35F2, COL4A2, GRN, ZNF862, SNTB2, KDM5A, LDAH, SNCA, ATP9A, PRKACA, NIBAN1,
ATP6V0C, ITPR2, CLINT1, C2, PAFAH1B1, COL6A1, EPB41L2, ACO2, CSNK2A2, METRN, CCNH, DCAF7, RNH1, COMMD9, ATF6, ADGRE5, MYL9, FETUB, ADPRM, DNAJC9

Gene list: CPC006 VCAP 24H-BRD-K56411643-10.0
